# CPC006 RMUGS 6H-BRD-K12762134-11.1

Organism: Homo sapiens
Source: Enrichr library LINCS L1000 Chem Pert
Set type: genes differentially expressed after treatment with a drug or compound
Resource: https://clue.io/

Up-regulated or higher (45):
ABI2, ACOX1, ADCK2, ALDH1A2, ALDOA, ALMS1, AMDHD2, ATF4, ATRX, AVIL, CCDC93, CD8A, CDKN2A, CENPS, CIAO3, CLEC1B, CNOT8, COG7, CUL3, DCTN5, DLD, DNAH3, EID1, ETS2, GABRP,
HAX1, IFNA2, IGF2R, IGFALS, NR2C2, NUDT21, NUP188, PHC1, PLEKHH3, POLB, PPIG, RNH1, SNX6, STUB1, TCF3, TIMELESS, TM9SF3, ZWINT, ZXDB, ZXDC

Down-regulated or lower (43):
- ACAA2 (acetyl-CoA acyltransferase 2)
- ADRA2A (adrenoceptor alpha 2A)
- AFF1 (ALF transcription elongation factor 1)
- AP1S1 (adaptor related protein complex 1 subunit sigma 1)
- ARHGAP33 (Rho GTPase activating protein 33)
- ASMT (acetylserotonin O-methyltransferase)
- ATP5F1D (ATP synthase F1 subunit delta)
- BIN3 (bridging integrator 3)
- CA3 (carbonic anhydrase 3)
- CAPRIN1 (cell cycle associated protein 1)
- CD63 (CD63 molecule)
- CHAC1 (ChaC glutathione specific gamma-glutamylcyclotransferase 1)
- CYP4A11 (cytochrome P450 family 4 subfamily A member 11)
- DKFZP434A062 (uncharacterized LOC26102)
- DPM3 (dolichyl-phosphate mannosyltransferase subunit 3, regulatory)
- DTX2 (deltex E3 ubiquitin ligase 2)
- EN1 (engrailed homeobox 1)
- ERC2-IT1 (ERC2 intronic transcript 1)
- HNRNPA3 (heterogeneous nuclear ribonucleoprotein A3)
- IKBKB (inhibitor of nuclear factor kappa B kinase subunit beta)
- INO80B (INO80 complex subunit B)
- IQCH (IQ motif containing H)
- JUN (Jun proto-oncogene, AP-1 transcription factor subunit)
- KAZN (kazrin, periplakin interacting protein)
- KCNN4 (potassium calcium-activated channel subfamily N member 4)
- KIF18B (kinesin family member 18B)
- KYAT3 (kynurenine aminotransferase 3)
- LEPR (leptin receptor)
- LMX1B (LIM homeobox transcription factor 1 beta)
- MRPL15 (mitochondrial ribosomal protein L15)
- MYCBP2 (MYC binding protein 2)
- MYDGF (myeloid derived growth factor)
- PCLAF (PCNA clamp associated factor)
- PGAM1 (phosphoglycerate mutase 1)
- PSMB5 (proteasome 20S subunit beta 5)
- RPS6KB1 (ribosomal protein S6 kinase B1)
- SKP1 (S-phase kinase associated protein 1)
- SRCAP (Snf2 related CREBBP activator protein)
- ST8SIA3 (ST8 alpha-N-acetyl-neuraminide alpha-2,8-sialyltransferase 3)
- SYDE1 (synapse defective Rho GTPase activating protein 1)
- TJAP1 (tight junction associated protein 1)
- ZNF132 (zinc finger protein 132)
- ZNF148 (zinc finger protein 148)
